Organism: Mus musculus
Source: Enrichr library Microbe Perturbations from GEO
Set type: genes differentially expressed after infection
Resource: http://www.ncbi.nlm.nih.gov/geo/

Up-regulated or higher (180):
1200015M12Rik, 1200016E24RIK, 2700079J08Rik, 2810427A07Rik, 3930401B19Rik, 5730407M17Rik, Acod1, Actb, Actg1, AI607873, Atf3, Atp6v0c, B2m, Basp1, BC094435, Brd2, Btg1, Btg2, C3ar1, Ccl2, Ccl3, Ccl4, Ccl9, Ccnl1, Ccrl2,
Cd14, Cd44, Cd83, Cdkn1a, Clec4e, Cmpk2, Csprs, Ctsl, Cxcl10, Cxcl2, Daxx, Dusp1, Dusp5, Eef1a1, Egr1, Egr2, Eno1b, Ero1a, Fcgr1, Fos, Fth1, Gadd45b, Gapdh, Glrx, Gm12191,
Gm16374, Gm20559, GM3601, Gm4076, Gm5805, Gm8225, Gvin1, H2-T23, H3f3b, Helz2, Hexim1, Hilpda, Ier2, Ier3, Ier5, Ifi202b, Ifi203, Ifi211, Ifi35, Ifi44, Ifi44l, Ifi47, Ifih1, Ifit1, Ifit2,
Ifit3, Ifitm3, Ifnb1, Igtp, Il18, Il1a, Il1b, Il1rn, Il6, Irf7, Irgm1, Irgm2, Isg15, Isg20, Jun, Junb, Lgals3bp, Lgals9, Lilrb4a, LOC100044627, LOC100048552, Lpl, Lyz2, Malat1, Malt1,
Marcksl1, Mndal, Mt2, Mx1, Mycn, Neat1, Nfkbia, Nfkbiz, Arc, Nr4a1, Nrros, Oas1a, Oasl1, Oasl2, Odc1, Osm, P4hb, Parp10, Parp12, Phf11d, Phlda1, Plek, Plk2, Pnp, Pnp2,
Ppp1r15a, Ptgs2, Rasgef1b, Rgs1, Rgs2, Rhob, Zfp36, Rnf213, Rpl13a, Rpl17-ps9, Rpl18a, Rpl19, Rpl23, Rpl23a, Rpl27a, Rpl3, Rpl31-ps12, Rpl31-ps17, Rpl38, Rpl39, Rpl5, Rpl7a, Rplp0, Rps11, Rps16-ps2,
Rps2, Rps26, Rps27a, Rps27rt, Rps28, Rps29, Rps6-ps4, Rsad2, Rsrp1, Rtp4, Samd9l, Sat1, Spp1, Slc15a3, Slc20a1, Slfn3, Slfn4, Snhg8, Srgn, Stat1, Tcl1b3, Tnf, Tpt1, Traf1, Trim30a,
Ubc, Uba52, Usp18, Vmp1, Xaf1

Down-regulated or lower (420):
3000002C10Rik, Abracl, Acot7, Acsl5, Actr3, ADSS, Adss1, Ahcy, Akr1a1, Akr1b1, Aldoa, Alox5ap, Ampd2, Anp32b, Antxr2, Anxa5, Ap3s1, Apex1, Aprt, Arf1, Arhgdia, Arhgdib, Arpc4, Atp5f1a, Atp5f1b,
Atp5f1c, Atp5f1d, Atp5f1e, Atp5mc3, Atp5mf, Atp5pb, Atp5pd, Atp5pf, Atp5po, Atp6v0b, Banf1, Bnip3, Brk1, Btf3, C1qbp, Ca2, Cacybp, Calm1, Calm2, Capn2, Capza1, Card19, Cbfb, Ccnd1, Cct2,
Cct5, Cct6a, Cct7, Cct8, Cd300lb, Cd52, Cd68, Cdk2ap1, Cdk4, Cdt1, Cfl1, Chchd1, Chchd2, Chordc1, Chst1, Ciao2a, Cks1b, Clec5a, Cnbp, Cnih1, Cops9, Cox4i1, Cox5a, Cox5b, Cox6a1,
Cox6b1, Cox6c, Cox7a2, Cox7a2l, Coxfa4, Crip1, Csde1, Csf1r, Csnk2b, Cst3, Ctsd, Ctsz, Cyb5a, Cyba, Cyc1, Dars1, Dazap2, Ddx1, Ddx39a, Ddx39b, Dek, Dhx15, Dpy30, Dtymk, Dynlt1a,
Eef1b2, Eef2, Eif2s3x, Eif3b, Eif3c, Eif3d, Eif3e, Eif3f, Eif3g, Eif3k, Eif4a1, Eif4b, Elob, Elovl5, Emg1, Emp3, Eno3, Erh, Erp29, Fasn, Fbl, Fcer1g, Fcf1, Fermt3, Fh1,
Fkbp1a, Fkbp3, Flna, Ftl1, Fxyd2, Fxyd5, G3bp1, Gabarap, Gcsh, Gdi2, Glrx5, Glud1, Cycs, Gm10221, Gm10269, Gm10709, Gm11847, Gm12508, Gm13430, Gm19579, GM20253, Gm2710, Gm3150, Gm5643, Gm6788,
Gm9790, Gmnn, Gnb2, Gng10, Golga7, Gpi1, Gpx1, Gpx4, Gsn, H2ac23, H2az1, H3f5, Hint1, Hmga1b, Hmgn1, Hmgn2-ps1, Hnrnpa3, Hnrnpab, Hnrnpf, Hnrnpu, Hpf1, Hprt1, Hsp90ab1, Hsp90b1, Hspd1,
Hspe1, Dap, Idh1, Ifi27, Ifi30, Ik, Impdh2, Itgb2, Ivns1abp, Jdp2, Kpna2, Lamp1, Lbr, Lgals1, Llph, LOC100503055, LOC100504949, Lyl1, Lyz1, Magoh, Manf, Mcm4, Mcm5, Mcm6, Mcm7,
Mdh2, Micos10, Mki67, Mrfap1, Mrpl12, Mrpl23, Mrps6, Mtx1, Mybbp1a, Naca, Nap1l1, Ncf1, Ncf2, Ncf4, Ndufa1, Ndufa13, Ndufa2, Ndufa3, Ndufa7, Ndufa8, Ndufb10, Ndufb11, Ndufb3, Ndufb4c, Ndufb5,
Ndufb6, Ndufb7, Ndufb8, Ndufc1, Ndufs2, Ndufs5, Ndufs7, Ndufs8, Ndufv2, Nedd8, Nhp2, Nme1, Nme2, Nop10, Nop56, Npm1, Nsun2, Nucleolin, Nudc, Nudcd2, Nutf2, Oaz1, Oaz1-ps, Pabpc4, Paics,
Park7, Pbk, Pcbp1, Pcna, Pdcd5, Pebp1, Pfn1, Pgam1, Pgd, Pgls, Phb2, Plp2, Polr2l, Pomp, Ppib, Ppid, Ppm1g, Ppp1ca, Ppp1cc, Ppp2r1a, Ppp4c, Prelid1, Prmt5, Psat1, Psma2,
Psma4, Psma6, Psma7, Psmb4, Psmb5, Psmb7, Psmc2, Psmc3, Psmd14, Psmd6, Ptges3, Ptma, Rab5if, Rac1, Rac2, Raet1a, Ran, Ranbp1, Ranbp3l, Rbbp4, Rbbp7, Rbmxl1, Rcc2, Rnh1, Rpa1,
Rpl10a, Rpl11, Rpl14, Rpl14-ps1, Rpl17-ps10, Rpl21, Rpl22, Rpl22l1, Rpl27, Rpl28, Rpl32, Rpl35, Rpl35a, Rpl36, Rpl36a, Rpl36al, Rpl6, Rpl8, Rplp2, Rps10, Rps15, Rps19, Rps21, Rps24, Rps27l, Rps7,
Rps8, Rpsa, Rrm2, Rrs1, Rtraf, Ruvbl2, S100a10, S100a11, S100a6, Sap18b, Sars1, Scd2, Sdhb, Sec61b, Sec61g, Sem1, Senp3, Serpinb6a, Set, Sh3bgrl3, Slc25a4, Slc25a5, Slc6a12, Slco4a1, Smc4,
Snrnp27, Snrpb, Snrpd2, Snrpe, Snrpf, Snrpg, Snu13, Snx17, Snx3, Spi1, Sptssa, Srm, Srp14, Srsf1, Srsf9, Ssrp1, Stmn1, Sumo2, Syce2, Taf10, Taldo1, Tbca, Tcp1, Tfdp1, Timm13,
Timm17a, Timm23, Tipin, Tkt, Tma7, Tmco1, Tmem147, Tmem38b, Tmsb4x, Tnip1, Tomm20, Tomm5, Tomm6, Lcp1, Tpi1, Tpm4, Trim28, Tuba1b, Tuba4a, Tubb5, Twf2, Txn1, Tyrobp, Uba2, Ube2d3,
Ube2e1, Uqcc2, Uqcr11, Uqcrb, Uqcrfs1, Uqcrh, Vasp, Vcp, Vdac1, Vdac2, Vdac3, Vim, Vti1b, Wdr3, Ybx1, Ybx3, Ywhae, Ywhah, Ywhaq

Set: murine norovirus type 1_mouse_macrophage RAW264.7 cells_GDS3549_microbe:177
Study: GDS3549
